# BRD-A13084692_troglitazone_PC3_6.0_h_10.0_um

Organism: Homo sapiens
Source: Harmonizome dataset LINCS L1000 CMAP Signatures of Differentially Expressed Genes for Small Molecules
Set type: small molecule perturbation
Association: gene-small molecule associations by differential expression of gene following small molecule perturbation
Measurement: gene expression by L1000 assay

Increased expression (19):
1060P11.3, AKR1C3, BTG2, DDX10, DICER1, FOLR1, IL1B, JUN, MME, MSLN, MYC, MYH10, PPP3CA, PRKCD, SCUBE2, TMEM97, TNFAIP6, TNFRSF21, TXNIP

Decreased expression (31):
ANXA2, ARHGDIB, ATF5, BHLHE40, BNIP3, CD24, CDC42BPA, CDH1, EGFR, GSDME, H2BC5, HOPX, IGF2BP3, LTF, LYPD1, NIBAN1, PEG10, PRKAR2B, RBP1, RNF167, S100A10, SCAND1, SNX10, SOX9, TCERG1,
TCN1, TM4SF1, TMEM176B, TRIB2, TSPAN8, ZIC1
